# CPC006 VCAP 6H-forskolin-10.0

Organism: Homo sapiens
Source: Enrichr library LINCS L1000 Chem Pert
Set type: genes differentially expressed after treatment with a drug or compound
Resource: https://clue.io/

Up-regulated or higher (69):
ABCA5, ADAMTS7, AFF1, ALDH4A1, ALDOB, ALMS1, APMAP, ATG12, ATN1, ATP2A3, ATP6V0E2, ATXN2, ATXN7L1, AURKA, B9D1, BHLHE40, BMP3, CALU, CANX, CAPG, CCDC186, CCDC25, CD7, CDC14B, CDK8,
CHMP3, CHMP6, CLCA2, CRB1, CYP2E1, DBP, DCAF11, DIPK2B, DKC1, DLEC1, DPF2, ENDOU, ENPP1, ESYT1, ETAA1, FERMT2, FKBP1A, FLNA, GOSR1, GPD2, GPR31, HADHA, HES1, HLA-DRA, HOMER2,
HSPG2, HUNK, HUS1, IGFBP1, IGHM, ITGA8, KCNA2, KCNJ12, MRPL19, NPC1, NPRL3, NRF1, PLCB3, REEP5, SPEN, STK38, TBC1D1, URI1, YRDC

Down-regulated or lower (43):
- ADK (adenosine kinase)
- AIPL1 (AIP like 1 HSP90 co-chaperone)
- AJAP1 (adherens junctions associated protein 1)
- ARMC8 (armadillo repeat containing 8)
- BMAL1 (basic helix-loop-helix ARNT like 1)
- BTN3A1 (butyrophilin subfamily 3 member A1)
- CAPN1 (calpain 1)
- CASP6 (caspase 6)
- CD47 (CD47 molecule)
- CD84 (CD84 molecule)
- CDH3 (cadherin 3)
- CHRDL1 (chordin like 1)
- CLCN7 (Cl-/H+ antiporter 7)
- COL5A1 (collagen type V alpha 1 chain)
- CTTN (cortactin)
- DNAH9 (dynein axonemal heavy chain 9)
- DNAJC15 (DnaJ heat shock protein family (Hsp40) member C15)
- DSG2 (desmoglein 2)
- EDA2R (ectodysplasin A2 receptor)
- ERLIN1 (ER lipid raft associated 1)
- FAM131B (family with sequence similarity 131 member B)
- GNB5 (G protein subunit beta 5)
- GPATCH3 (G-patch domain containing 3)
- GPLD1 (glycosylphosphatidylinositol specific phospholipase D1)
- GRK3 (G protein-coupled receptor kinase 3)
- HNF4A (hepatocyte nuclear factor 4 alpha)
- ISL1 (ISL LIM homeobox 1)
- ITGB5 (integrin subunit beta 5)
- KANSL1L (KAT8 regulatory NSL complex subunit 1 like)
- NOTCH1 (notch receptor 1)
- NQO2 (N-ribosyldihydronicotinamide:quinone dehydrogenase 2)
- NR0B1 (nuclear receptor subfamily 0 group B member 1)
- NR0B2 (nuclear receptor subfamily 0 group B member 2)
- NTRK2 (neurotrophic receptor tyrosine kinase 2)
- OXCT1 (3-oxoacid CoA-transferase 1)
- PPP2R5B (protein phosphatase 2 regulatory subunit B'beta)
- RAB11B (RAB11B, member RAS oncogene family)
- RGS5 (regulator of G protein signaling 5)
- RPL31 (ribosomal protein L31)
- RPN1 (ribophorin I)
- SOX11 (SRY-box transcription factor 11)
- SUGCT (succinyl-CoA:glutarate-CoA transferase)
- TFDP1 (transcription factor Dp-1)
